# CRCGN012_HEPG2_24H:M19

Organism: Homo sapiens
Source: Harmonizome dataset Carcinogenome Chemical Perturbation Carcinogenicity Signatures
Set type: small molecule perturbation
Association: gene-small molecule perturbation associations by differential expression of gene following small molecule perturbation
Measurement: gene expression by L1000 assay

pregnenolone 21.26 um perturbation at 24 h in HEPG2 (Carcinogenome)

Increased expression (36):
- SMIM40 (small integral membrane protein 40)
- CHMP6 (charged multivesicular body protein 6)
- GSTZ1 (glutathione S-transferase zeta 1)
- PPP1R13B (protein phosphatase 1 regulatory subunit 13B)
- STIMATE (STIM activating enhancer)
- LCN2 (lipocalin 2)
- RPP38 (ribonuclease P/MRP subunit p38)
- ADGRE5 (adhesion G protein-coupled receptor E5)
- JADE2 (jade family PHD finger 2)
- NR1H2 (nuclear receptor subfamily 1 group H member 2)
- BACE2 (beta-secretase 2)
- NOTCH1 (notch receptor 1)
- P4HTM (prolyl 4-hydroxylase, transmembrane)
- CLPX (caseinolytic mitochondrial matrix peptidase chaperone subunit X)
- GPATCH8 (G-patch domain containing 8)
- MYLK (myosin light chain kinase)
- PEX11A (peroxisomal biogenesis factor 11 alpha)
- NUDT9 (nudix hydrolase 9)
- ABHD4 (abhydrolase domain containing 4, N-acyl phospholipase B)
- SLC27A3 (solute carrier family 27 member 3)
- RELB (RELB proto-oncogene, NF-kB subunit)
- PMM2 (phosphomannomutase 2)
- WDTC1 (WD and tetratricopeptide repeats 1)
- KDM5A (lysine demethylase 5A)
- PRODH (proline dehydrogenase 1)
- MAP7 (microtubule associated protein 7)
- ELOVL6 (ELOVL fatty acid elongase 6)
- KCNK1 (potassium two pore domain channel subfamily K member 1)
- ECD (ecdysoneless cell cycle regulator)
- UGDH (UDP-glucose 6-dehydrogenase)
- PHC2 (polyhomeotic homolog 2)
- KCNK5 (potassium two pore domain channel subfamily K member 5)
- CCP110 (centriolar coiled-coil protein 110)
- TNKS2 (tankyrase 2)
- SQSTM1 (sequestosome 1)
- FEM1C (fem-1 homolog C)

Decreased expression (31):
CDC20 LDHD TARBP1 IARS2 GNAS DNTTIP2 ITGAE MRPS16 CCDC86 DNM1L ZMIZ1 ADI1 AKR7A2 TM9SF3 CCNB1 SLC35F2 PECR HEATR1 CCNB2 PSRC1 ITGB1BP1 PDHX AURKA LEP CHMP4B
RPS4Y1 LSM6 TIMM10 TES PCNA NAT10
